Gene set: Huntington's (Grade 2) BA4 (Motor Cortex) Grade 2 GSE79666
Species: Homo sapiens
Database: Enrichr library RNA-Seq Disease Gene and Drug Signatures from GEO
Study: GSE79666
Set type: genes differentially expressed between conditions of a GEO RNA-seq study
Resource: http://www.ncbi.nlm.nih.gov/geo/

Up-regulated or higher (497):
ABHD6, ABTB2, ABTB3, AC004556, ACO1, ACSL6, ACVR1C, ADAMTS2, ADCYAP1, ADIPOR2, AGAP7P, AGAP9, AGO2, AIDA, AMACR, AMD1, AMER2, ANGEL2, ANK1, ANKRD12, ANKRD65, ANLN, AP000769, APIP, APOD,
ARG2, ARHGEF3, ARID5B, ARL2BP, ASB13, ATP13A3, ATP5F1D, ATP5MK, BAG3, BCL6, BEST1, BHLHE22, BID, BMS1P1, BOK, BTBD3, BTG1, BUB3, C1orf198, C21orf91, C5orf63, CA2, CACNB4, CALY, CAMK2N2,
CAMTA1, CAPN3, CARTPT, CAVIN2, CCDC69, CCDC85B, CCNB1IP1, CCNI2, CCNO, CCP110, CD46, CD59, CDC42EP3, CDK2AP2, CDON, CDR1, CDR2L, CDS1, CEACAM19, CEBPB, CEMIP, CEP97, CERK, CFL2, CHADL,
CHGA, CHORDC1, CHRM5, CLDN5, CLDND1, CLEC2L, CLIC4, CLIP1, CLK1, CLMN, CMTM5, CMYA5, CNDP1, CNOT6L, CNTN5, COL4A5, COX5B, COX6B1, CP, CRY1, CRYAB, CSDC2, CUX1, CUX2, CXCL14,
CYP27A1, DBNDD2, DCUN1D2, DDIT3, DDIT4, DDX55, DEDD2, DEPP1, DGCR6, DHRS3, DIP2B, DIPK1C, DLX1, DNAH17, DNAJB1, DNAJC15, DNER, DOCK5, DOHH, DPY19L2, DPY19L2P1, ECM1, EDIL3, EEF2K, EFHD1,
EIF3CL, EIF3E, ELL2, ENDOG, ENTPD3, ERBB4, ERBIN, ERMN, ESRRA, ESRRG, ETV5, EXOSC6, F8A1, FA2H, FAAP20, FAM107B, FAM157A, FAM181B, FAM43A, FBXO32, FBXO33, FGF9, FKBP5, FLCN, FLRT2,
FMN1, FRA10AC1, FRMD5, FRYL, FSTL1, GAB1, GABRA1, GAD1, GAD2, GATD3, GFAP, GIT2, GLCCI1, GLRX, GLTP, GOLGA8J, GP1BB, GPIHBP1, GPRC5B, GREB1, GSTM3, GSTP1, GSTT1, GTF2IP1, H2AX,
HAP1, HAPLN2, HCN1, HDAC4, HEPN1, HERC3, HERPUD1, HES6, HIF3A, HLA-DRB5, HLF, HOMER3, HRH3, HS3ST1, HSD17B12, HSPA1A, HSPA1B, HSPA4L, HSPA5, HSPB1, HSPB6, HSPE1, IER5, IGF1R, IGFBP2,
IL6ST, IQGAP1, IRF2BP2, ITGB4, ITM2A, JAM3, JDP2, JMJD6, JMY, KANSL1, KATNBL1, KCNA1, KCNAB3, KCNC1, KCNC3, KCNIP2, KCNJ2, KCNJ3, KIF13A, KIT, KLF15, KLF9, KLHL24, KLK6, KMT2A,
KRR1, LAMP2, LANCL1, LAPTM4B, LGI2, LIFR, LIN7A, LIPE, LOC102724560, LPL, LRP2, LRRC37A4P, LRRFIP2, LUZP1, MAFB, MAG, MAN1C1, MANF, MAP7, MAST4, MAT2A, MBNL2, MCRIP2, MDM4, METRN,
MFAP3L, MID1IP1, MKLN1, MKNK2, MRPL21, MRPL34, MT-ATP6, MT-ATP8, MT-CO2, MT-CO3, MT-CYB, MT-ND2, MT-ND3, MT-ND4, MT-ND4L, MT-ND5, MT-ND6, MT1F, MT1G, MT1M, MT1X, MT2A, MT3, MTND6P4, MTRNR2L1,
MTRNR2L10, MTRNR2L11, MTRNR2L6, MTRNR2L8, MTUS1, MTUS2, MUC20, MXI1, MYH7B, MYO1D, MYO6, N4BP2L2, NAA16, NAGPA, NBPF11, NBPF12, NCOA2, NCOA3, NDRG1, NDUFA3, NDUFB9, NECAB3, NFKBIA, NHLRC2, NICOL1,
NKTR, NKX6-2, NPIPA8, NR1D2, NRIP2, ONECUT2, OSBP2, OSBPL3, OSBPL6, PACSIN2, PAG1, PAQR8, PCP4, PCSK1N, PDE8B, PDIA4, PDK4, PDP1, PDZD8, PER2, PER3, PHC3, PHIP, PHLDA3, PHOSPHO1,
PHYHD1, PI4KAP1, PIP4K2A, PITPNC1, PKD2, PLAGL1, PLCXD2, PLEKHH1, PLP1, PLPP2, PMEPA1, PMP22, PNKD, POU3F3, PPARGC1A, PPP1R14A, PRKCA, PROX1, PSMG4, PTPRD, PVALB, PXYLP1, QDPR, QKI, RAB37,
RAD52, RAMP1, RAPGEF5, RASD1, RASD2, RASGRF2, RASSF4, RASSF8, RELN, RERG, RET, RFLNB, RFTN2, RGCC, RGS2, RGS5, RHBDL3, RHOB, RHOBTB3, RICTOR, RIDA, RILP, RNASE1, RNF149, RORA,
RORB, RP11-206L10, RP11-423H2, RP11-542C16, RPL10, RPL29, RPL34, RPL39, RPL5, RPL9P8, RPP25, RPS16, RPS17, RPS23, RTKN, SCAND1, SCN1A, SCN1B, SCN4B, SCRG1, SCRT1, SCRT2, SDC4, SEC14L1, SELENOM,
SELENOP, SEMA6D, SEMA7A, SERPINA3, SERPINE2, SETD7, SFRP1, SGK1, SGK3, SHANK3, SIK2, SLAIN1, SLC14A1, SLC16A1, SLC16A7, SLC24A2, SLC24A4, SLC31A2, SLC38A1, SLC38A2, SLC44A1, SLCO3A1, SLCO4A1, SMIM3, SORT1,
SOX10, SPP1, SPTLC2, SRGAP2B, SRRM3, SSX2IP, ST18, STARD9, STIP1, SUGT1, SV2C, SYNGR2, SYT2, TACR1, TANC1, TBC1D3L, TECRP1, THSD7A, TIAM2, TLE2, TMEM144, TMEM145, TMEM160, TMEM165, TMEM50B,
TMEM98, TNKS, TOB2, TPMT, TRANK1, TRAPPC4, TRBC2, TRIM52, TRPC3, TSC22D3, TSC22D4, TSPAN9, TTBK2, TUBB6, TUBE1, TXNIP, TYW1B, U2AF1, UBN2, UBR2, UGT8, UNC13C, UPP1, UQCRB, USP13,
USP54, VAMP1, VAV3, VIPR2, VSTM2A, VWA1, VWC2, WNT3, XBP1, XRRA1, YIPF4, ZBTB38, ZDHHC20, ZNF24, ZNF268, ZNF385A, ZNF385D, ZNF519, ZNF652, ZNF804A, ZNG1C, ZNHIT1

Down-regulated or lower (495):
LARP1 MLLT6 MAP1A CALM3 NCALD TMOD2 PDE2A EIF4G2 LDHB ST6GALNAC6 CYFIP2 GNAS SCG3 CCNI ALDOA MAP3K10 DOC2A TMSB10 SPRYD3 COL6A1 TUBA1A RAPGEF4 LINGO1 SHC3 SERINC1
ATP6V1B2 VAMP2 PGAM1 AGRN GNAO1 MFN2 CLSTN1 KIF5A GPRASP1 UBC NSMF RTN4 NTRK2 AGAP3 TOLLIP PHF24 PRUNE2 TMEM130 NBL1 ATP6V0C GAP43 RPH3A KIAA0513 DCLK1 NAPB
MTND2P28 HSP90AA1 SLC22A17 ADAM11 CELF4 RGS4 KIF1A HDLBP MYO5A DLG4 GUK1 DNAJC6 KIF21B TPPP UCHL1 ATP5F1B MAPRE2 SYT7 APBA2 STX1A CBX6 PHYHIP SYT11 CSDE1 KIF3C
SEZ6L2 ABR MYH10 TMSB4X PTPRN B3GAT1 B2M PPP2R2C CTNNA2 HMGCS1 SLIT1 GABBR1 JPH4 PKD1 MAPK8IP3 DMTN CAP2 NPTX1 ATP1A2 CAMKV PRKAR1A CKB MEGF8 PTPA SLC25A6
CHN1 PPP3R1 IFI6 NRCAM DPP6 ABAT RAB11FIP4 NRGN ITPK1 SYT5 NUCLEOLIN MAP4 AC255361 PEA15 ACTG1 LENG8 MAPK10 SYT1 SLC1A3 NEFM YWHAH MICAL2 SERINC3 KLHDC3 CAMKK2
ATP1B2 TNPO2 PAFAH1B1 ARPP19 L1CAM SBF1 MACF1 ATP6V1A CRYM EVL GPM6A KIF5C STUM SPARCL1 MAPK8IP2 JPH3 EPHB6 PSMD2 CELSR2 PIK3R1 TP53INP2 NCAM1 STAT1 LONRF2 FTL
CPLX2 STMN1 TSPYL1 HPCAL4 TUBB4A SLC8A2 DYNC1H1 PIP4K2B CD99L2 CLU ATP2B1 PLEC RTN3 PACSIN1 SCRN1 DPYSL2 DST SPOCK2 MATR3 NPTXR NCDN ADGRB1 EEF2 ARHGAP35 PNMA8B
SLC25A22 PRKCB UNC13A SH3GLB2 AP2M1 CAMTA2 GLUL RTN1 FASN CACNG8 BMERB1 NSG2 NELL2 IQSEC1 DKK3 GRIA1 FKBP8 PKM MAGED1 UBA1 SCAMP5 PGK1 NRXN2 GNB1 PRNP
CAMK1D ATP13A2 NISCH CNTN1 GRINA PREPL YWHAE MLLT11 TUBB MT-CO1 ANK2 TTC3 GPI ATP9A NFE2L1 ARF3 ACO2 YWHAG SV2B PSAP ATP6V0E2 ARHGDIA ATP6AP1 MADD FTH1
CTXN1 HSP90AB1 LYNX1 PFN2 CASKIN1 TSPOAP1 CD74 SGSM2 PLXNA1 SLC39A10 DHCR24 ATP2B4 STMN2 FBXW7 SNCA MAPT YWHAB KLC1 NDRG2 DIRAS1 SYN2 CALM1 SV2A SPTBN2 RAP1GAP
TMEM151B APC2 TLE5 SELENOW PINK1 APLP2 ISG15 MTND1P23 RAB3A TUBA4A PSD3 IDS CALM2 ATP1A3 BSG RIMS3 GTF2IP4 TPI1 CLSTN2 FBXL16 NSF THY1 NDFIP1 PFKP ADGRB2
MOAP1 RPL41 ATP1B1 CERCAM GAPDH MAST3 RAP1GAP2 SNAP25 PRKACB LDHA TYRO3 GRIN1 ARHGEF9 NOMO2 SPTBN1 ARNT2 LRP1 PAQR6 GABARAPL1 OXR1 ACAP3 PRKAR1B BSN SARAF ATN1
MTCH1 RPL9 GIT1 ENC1 MTURN HNRNPA2B1 TUBA1B ARL6IP1 ATP6V0A1 MTSS2 SYNGR1 ENSA CTSD RUNDC3A HK1 SIRPA MGLL OPTN PIP5K1C TSPAN7 KIF1C ADD1 CHD3 SYN1 AK5
APLP1 SYP PNMA2 CDC42BPB CTNND2 STX1B DYNLL2 SSBP3 HPCA CHL1 USP11 KCNAB2 YWHAZ DIRAS2 GAS7 PDZD4 ABCA3 CAMK2A SREBF2 ATP5F1A PPP1R9B MAP1B SRRM2 APC CNTNAP1
EPB41L3 NEFL TOM1L2 CLPTM1 PAK1 ANXA6 SCD NDRG4 TLN2 ABCA2 KCNQ2 CPE STXBP1 PJA2 CADM3 ADCY1 SNN OAZ1 NFASC PRRC2A EPB41L1 MINK1 NUDT3 IQSEC3 OLFM1
AP2B1 EIF4A2 SYNPO ZMIZ2 APBA1 MAPK1 TMEM59L EIF3C ADGRL1 DUSP3 DCTN1 RAB6B SCN3B NRN1 APP ATP2A2 CLIP3 BASP1 THRA PPP2R1A AGAP2 PLD3 SPTAN1 ATP1A1 CCK
WASF1 PPP3CA GABBR2 ACTB SNAP91 SLC1A2 SLC25A23 SLC17A7 RANGAP1 ATXN7L3 TUBB2A AP2A1 AC010970 MTATP6P1 SNRPN PTK2B DNM1 CLSTN3 GLS HSPA8 ITM2C TNK2 HECTD4 CAPNS1 RAB15
CLTC ENO2 DDN PALM PITPNM3 UBB MAPK8IP1 DGKZ PRRT2 MPRIP KIAA0930 PPIA PI4KA VSNL1 INF2 APBB1 NGEF PTPRN2 POLR2A SHANK1 PSD PFKL WBP2 SLC6A17 GDA
CLIP2 SKP1 CFL1 CA11 RAB6A MAZ DNAJC5 FXYD6 CHGB EHD3 NGRN CAMK2N1 SHISAL1 ADAR BAIAP3 FAIM2 CAMK2B KIFC2 ZC3H7B NPTN MT-ND1 EEF1A2 SVOP CHD5 FBXO41
ATCAY ENO1 GDI1 USP22 CEP170B WSB2 CST3 CTSB PRRC2B MAP2 NPIPB5 SERPINI1 NPIPB3 DLG2 SEMA6B NCS1 KALRN PPP3CB PRKCG KIF1B
